Set: rottlerin-825
Species: Homo sapiens
Database: Harmonizome dataset CMAP Signatures of Differentially Expressed Genes for Small Molecules
Set type: small molecule perturbation
Association: gene-small molecule associations by differential expression of gene following small molecule perturbation
Measurement: gene expression by microarray

Increased expression (99):
- AASS (aminoadipate-semialdehyde synthase)
- ADAM22 (ADAM metallopeptidase domain 22)
- ADGB (androglobin)
- AGXT (alanine--glyoxylate aminotransferase)
- ALOX12 (arachidonate 12-lipoxygenase, 12S type)
- APOE (apolipoprotein E)
- ATF3 (activating transcription factor 3)
- BTBD7 (BTB domain containing 7)
- CASP5 (caspase 5)
- CASS4 (Cas scaffold protein family member 4)
- CDC14B (cell division cycle 14B)
- CHAC1 (ChaC glutathione specific gamma-glutamylcyclotransferase 1)
- CHRNA3 (cholinergic receptor nicotinic alpha 3 subunit)
- CLDN14 (claudin 14)
- CLDN17 (claudin 17)
- COL6A1 (collagen type VI alpha 1 chain)
- CSHL1 (chorionic somatomammotropin hormone like 1)
- CSN2 (casein beta)
- CYP1A1 (cytochrome P450 family 1 subfamily A member 1)
- DAPP1 (dual adaptor of phosphotyrosine and 3-phosphoinositides 1)
- DDIT4 (DNA damage inducible transcript 4)
- DUX4L8 (double homeobox 4 like 8 (pseudogene))
- EFS (embryonal Fyn-associated substrate)
- EPB41 (erythrocyte membrane protein band 4.1)
- FAM120C (family with sequence similarity 120 member C)
- FCER1A (Fc epsilon receptor Ia)
- FLJ11292
- FRMPD1 (FERM and PDZ domain containing 1)
- GADD45A (growth arrest and DNA damage inducible alpha)
- GK (glycerol kinase)
- GPR153 (G protein-coupled receptor 153)
- GRM1 (glutamate metabotropic receptor 1)
- HEG1 (heart development protein with EGF like domains 1)
- HSPB6 (heat shock protein family B (small) member 6)
- HTR1D (5-hydroxytryptamine receptor 1D)
- HTR7 (5-hydroxytryptamine receptor 7)
- IDS (iduronate 2-sulfatase)
- IL15RA (interleukin 15 receptor subunit alpha)
- INHBE (inhibin subunit beta E)
- INTS15 (integrator complex subunit 15)
- IRAK3 (interleukin 1 receptor associated kinase 3)
- KCNC1 (potassium voltage-gated channel subfamily C member 1)
- KCNJ1 (potassium inwardly rectifying channel subfamily J member 1)
- KIF1A (kinesin family member 1A)
- KLHDC8A (kelch domain containing 8A)
- KLHL24 (kelch like family member 24)
- KRTAP1-3 (keratin associated protein 1-3)
- LAMA4 (laminin subunit alpha 4)
- LPAR3 (lysophosphatidic acid receptor 3)
- LPP (LIM domain containing preferred translocation partner in lipoma)
- LRP5L (LDL receptor related protein 5 like (pseudogene))
- MAOA (monoamine oxidase A)
- MAP1A (microtubule associated protein 1A)
- MCF2 (MCF.2 cell line derived transforming sequence)
- MIR622 (microRNA 622)
- MS4A4A (membrane spanning 4-domains A4A)
- NACA2 (nascent polypeptide associated complex subunit alpha 2)
- NAIP (NLR family apoptosis inhibitory protein)
- NKTR (natural killer cell triggering receptor)
- NLRP3 (NLR family pyrin domain containing 3)
- NME8 (NME/NM23 family member 8)
- NMT2 (N-myristoyltransferase 2)
- NR4A1 (nuclear receptor subfamily 4 group A member 1)
- PARP8 (poly(ADP-ribose) polymerase family member 8)
- PCDHB17P (protocadherin beta 17 pseudogene)
- PCSK5 (proprotein convertase subtilisin/kexin type 5)
- PDK1 (pyruvate dehydrogenase kinase 1)
- PEG10 (paternally expressed 10)
- PKD1L1-AS1 (PKD1L1 antisense RNA 1)
- PKD2L2 (polycystin 2 like 2, transient receptor potential cation channel)
- PKNOX2 (PBX/knotted 1 homeobox 2)
- PLVAP (plasmalemma vesicle associated protein)
- PSMB1 (proteasome 20S subunit beta 1)
- RBBP4 (RB binding protein 4, chromatin remodeling factor)
- RBMY2FP (RNA binding motif protein Y-linked family 2 member F, pseudogene)
- RECQL5 (RecQ like helicase 5)
- RELB (RELB proto-oncogene, NF-kB subunit)
- RIMS2 (regulating synaptic membrane exocytosis 2)
- SCEL (sciellin)
- SCN1B (sodium voltage-gated channel beta subunit 1)
- SDHAF3 (succinate dehydrogenase complex assembly factor 3)
- SH3BP2 (SH3 domain binding protein 2)
- SIGLEC8 (sialic acid binding Ig like lectin 8)
- SLC22A17 (solute carrier family 22 member 17)
- SLC7A11 (solute carrier family 7 member 11)
- SLC7A8 (solute carrier family 7 member 8)
- SMR3A (submaxillary gland androgen regulated protein 3A)
- SOCS2 (suppressor of cytokine signaling 2)
- STK38L (serine/threonine kinase 38 like)
- STOM (stomatin)
- TAF1C (TATA-box binding protein associated factor, RNA polymerase I subunit C)
- TGFA (transforming growth factor alpha)
- TMPRSS4 (transmembrane serine protease 4)
- TNFRSF11A (TNF receptor superfamily member 11a)
- TRGV5 (T cell receptor gamma variable 5)
- TSNAXIP1 (translin associated factor X interacting protein 1)
- VAMP1 (vesicle associated membrane protein 1)
- WSCD1 (WSC domain sialate O sulfotransferase 1)
- ZCWPW1 (zinc finger CW-type and PWWP domain containing 1)

Decreased expression (97):
- PIM2 (Pim-2 proto-oncogene, serine/threonine kinase)
- CCDC15 (coiled-coil domain containing 15)
- FRS2 (fibroblast growth factor receptor substrate 2)
- POLR1B (RNA polymerase I subunit B)
- SUN2 (Sad1 and UNC84 domain containing 2)
- ZBTB39 (zinc finger and BTB domain containing 39)
- KMT5A (lysine methyltransferase 5A)
- WRAP73 (WD repeat containing, antisense to TP73)
- VASH1 (vasohibin 1)
- B3GNT2 (UDP-GlcNAc:betaGal beta-1,3-N-acetylglucosaminyltransferase 2)
- SESN1 (sestrin 1)
- BPGM (bisphosphoglycerate mutase)
- SPAG1 (sperm associated antigen 1)
- WDCP (WD repeat and coiled coil containing)
- CYP2J2 (cytochrome P450 family 2 subfamily J member 2)
- KLHL2 (kelch like family member 2)
- REPS2 (RALBP1 associated Eps domain containing 2)
- GRWD1 (glutamate rich WD repeat containing 1)
- CUL1 (cullin 1)
- GMEB1 (glucocorticoid modulatory element binding protein 1)
- KRABD4 (KRAB domain containing 4)
- SPINK4 (serine peptidase inhibitor Kazal type 4)
- THRAP3 (thyroid hormone receptor associated protein 3)
- ZNF254 (zinc finger protein 254)
- ZNF721 (zinc finger protein 721)
- ZNF268 (zinc finger protein 268)
- AKAP12 (A-kinase anchoring protein 12)
- DGCR11 (DiGeorge syndrome critical region gene 11)
- THNSL1 (threonine synthase like 1)
- MTERF1 (mitochondrial transcription termination factor 1)
- TRAPPC14 (trafficking protein particle complex subunit 14)
- ELOVL4 (ELOVL fatty acid elongase 4)
- PLA2G15 (phospholipase A2 group XV)
- HOXC10 (homeobox C10)
- HIRA (histone cell cycle regulator)
- DRC8 (dynein regulatory complex subunit 8)
- JMJD1C (jumonji domain containing 1C)
- SP1 (Sp1 transcription factor)
- PLIN3 (perilipin 3)
- CCDC88C (coiled-coil and HOOK domain protein 88C)
- ACTR8 (actin related protein 8)
- SLC35E3 (solute carrier family 35 member E3)
- ACSF2 (acyl-CoA synthetase family member 2)
- RBM42 (RNA binding motif protein 42)
- ANKFY1 (ankyrin repeat and FYVE domain containing 1)
- CHMP6 (charged multivesicular body protein 6)
- C5 (complement C5)
- ASPHD1 (aspartate beta-hydroxylase domain containing 1)
- ARHGEF3 (Rho guanine nucleotide exchange factor 3)
- ASAP1 (ArfGAP with SH3 domain, ankyrin repeat and PH domain 1)
- DHX35 (DEAH-box helicase 35)
- UAP1L1 (UDP-N-acetylglucosamine pyrophosphorylase 1 like 1)
- PPP1R13L (protein phosphatase 1 regulatory subunit 13 like)
- C10orf88 (chromosome 10 open reading frame 88)
- USP5 (ubiquitin specific peptidase 5)
- LYPD1 (LY6/PLAUR domain containing 1)
- CFD (complement factor D)
- BRD1 (bromodomain containing 1)
- ITPRID2 (ITPR interacting domain containing 2)
- STEEP1 (STING1 ER exit protein 1)
- TCIRG1 (T cell immune regulator 1, ATPase H+ transporting V0 subunit a3)
- FXN (frataxin)
- WDR37 (WD repeat domain 37)
- RPS17P5 (ribosomal protein S17 pseudogene 5)
- NES (nestin)
- CLK4 (CDC like kinase 4)
- ABHD14A (abhydrolase domain containing 14A)
- HSD17B8 (hydroxysteroid 17-beta dehydrogenase 8)
- FILIP1L (filamin A interacting protein 1 like)
- RNF38 (ring finger protein 38)
- WDR76 (WD repeat domain 76)
- CEP131 (centrosomal protein 131)
- GDAP2 (ganglioside induced differentiation associated protein 2)
- NKRF (NFKB repressing factor)
- NFE2L3 (NFE2 like bZIP transcription factor 3)
- TRIM45 (tripartite motif containing 45)
- FOXC1 (forkhead box C1)
- CREB3L2 (cAMP responsive element binding protein 3 like 2)
- MFSD12 (major facilitator superfamily domain containing 12)
- TRAPPC13 (trafficking protein particle complex subunit 13)
- ZNF778 (zinc finger protein 778)
- GUSBP3 (GUSB pseudogene 3)
- DIP2A (DIP2 acetate--CoA ligase A)
- CHPF (chondroitin polymerizing factor)
- TFAP4 (transcription factor AP-4)
- VCPIP1 (valosin containing protein interacting protein 1)
- PRKX (protein kinase cAMP-dependent X-linked catalytic subunit)
- BFSP1 (beaded filament structural protein 1)
- TMEM131L (transmembrane 131 like)
- PPP4R3B (protein phosphatase 4 regulatory subunit 3B)
- CHST12 (carbohydrate sulfotransferase 12)
- PTPN13 (protein tyrosine phosphatase non-receptor type 13)
- MUL1 (mitochondrial E3 ubiquitin protein ligase 1)
- WDR46 (WD repeat domain 46)
- MINPP1 (multiple inositol-polyphosphate phosphatase 1)
- FADS3 (fatty acid desaturase 3)
- PARD6A (par-6 family cell polarity regulator alpha)
